CPC006 NCIH2073 6H-imd 0354-10.0
Homo sapiens, Enrichr library LINCS L1000 Chem Pert

Set type: genes differentially expressed after treatment with a drug or compound
Resource: https://clue.io/

Up-regulated or higher (130):
- NAXD (NAD(P)HX dehydratase)
- AFF1 (ALF transcription elongation factor 1)
- CDK6 (cyclin dependent kinase 6)
- EPAS1 (endothelial PAS domain protein 1)
- NEU2 (neuraminidase 2)
- NR2F6 (nuclear receptor subfamily 2 group F member 6)
- ADD3 (adducin 3)
- ARIH1 (ariadne RBR E3 ubiquitin protein ligase 1)
- BARX1 (BARX homeobox 1)
- COLQ (collagen like tail subunit of asymmetric acetylcholinesterase)
- ARRB2 (arrestin beta 2)
- ZNF148 (zinc finger protein 148)
- KCNJ3 (potassium inwardly rectifying channel subfamily J member 3)
- ALDH3A1 (aldehyde dehydrogenase 3 family member A1)
- EFCAB11 (EF-hand calcium binding domain 11)
- NPTN (neuroplastin)
- ASPA (aspartoacylase)
- ATP6V0A1 (ATPase H+ transporting V0 subunit a1)
- CRBN (cereblon)
- RARB (retinoic acid receptor beta)
- ATP2B1 (ATPase plasma membrane Ca2+ transporting 1)
- MTCL1 (microtubule crosslinking factor 1)
- NPBWR2 (neuropeptides B and W receptor 2)
- PRDM5 (PR/SET domain 5)
- COL1A1 (collagen type I alpha 1 chain)
- ATP11A (ATPase phospholipid transporting 11A)
- NRF1 (nuclear respiratory factor 1)
- KIF5C (kinesin family member 5C)
- BCR (BCR activator of RhoGEF and GTPase)
- CA4 (carbonic anhydrase 4)
- TRAPPC10 (trafficking protein particle complex subunit 10)
- NPR2 (natriuretic peptide receptor 2)
- ATP5F1D (ATP synthase F1 subunit delta)
- ADAMTS7 (ADAM metallopeptidase with thrombospondin type 1 motif 7)
- PRDM9 (PR/SET domain 9)
- ACSF2 (acyl-CoA synthetase family member 2)
- PMP22 (peripheral myelin protein 22)
- POU3F2 (POU class 3 homeobox 2)
- ST3GAL6 (ST3 beta-galactoside alpha-2,3-sialyltransferase 6)
- BCKDK (branched chain keto acid dehydrogenase kinase)
- BAHCC1 (BAH domain and coiled-coil containing 1)
- PNLIPRP2 (pancreatic lipase related protein 2 (gene/pseudogene))
- CDC40 (cell division cycle 40)
- IKBKE (inhibitor of nuclear factor kappa B kinase subunit epsilon)
- HEMK1 (HemK methyltransferase 1, mitochondrial release factors N(5)-glutamine)
- CCR9 (C-C motif chemokine receptor 9)
- KNL1 (kinetochore scaffold 1)
- ACTG1 (actin gamma 1)
- PTGES (prostaglandin E synthase)
- C1QB (complement C1q B chain)
- PTK2B (protein tyrosine kinase 2 beta)
- DLEC1 (DLEC1 cilia and flagella associated protein)
- XK (X-linked Kx blood group antigen, Kell and VPS13A binding protein)
- ARHGAP19 (Rho GTPase activating protein 19)
- KLK13 (kallikrein related peptidase 13)
- OXA1L (OXA1L mitochondrial inner membrane insertase)
- LDB1 (LIM domain binding 1)
- ATP6V0C (ATPase H+ transporting V0 subunit c)
- FAM149B1 (family with sequence similarity 149 member B1)
- CARMIL1 (capping protein regulator and myosin 1 linker 1)
- ATP2C1 (ATPase secretory pathway Ca2+ transporting 1)
- NABP2 (nucleic acid binding protein 2)
- TOR1AIP1 (torsin 1A interacting protein 1)
- HSD17B11 (hydroxysteroid 17-beta dehydrogenase 11)
- BCL10 (BCL10 immune signaling adaptor)
- DCAF11 (DDB1 and CUL4 associated factor 11)
- TRAPPC3 (trafficking protein particle complex subunit 3)
- FLJ42627 (uncharacterized LOC645644)
- PPAN (peter pan homolog)
- IFNA14 (interferon alpha 14)
- ABAT (4-aminobutyrate aminotransferase)
- HUS1 (HUS1 checkpoint clamp component)
- CCKAR (cholecystokinin A receptor)
- PATJ (PATJ crumbs cell polarity complex component)
- ATXN10 (ataxin 10)
- ARHGAP22 (Rho GTPase activating protein 22)
- ITGB3 (integrin subunit beta 3)
- PHKB (phosphorylase kinase regulatory subunit beta)
- CLN8 (CLN8 transmembrane ER and ERGIC protein)
- ATG10 (autophagy related 10)
- HUNK (hormonally up-regulated Neu-associated kinase)
- NPRL3 (NPR3 like, GATOR1 complex subunit)
- ADH5 (alcohol dehydrogenase 5 (class III), chi polypeptide)
- ZNF821 (zinc finger protein 821)
- ALG12 (ALG12 alpha-1,6-mannosyltransferase)
- EMC7 (ER membrane protein complex subunit 7)
- C1QA (complement C1q A chain)
- ARID3B (AT-rich interaction domain 3B)
- LAP3 (leucine aminopeptidase 3)
- COL10A1 (collagen type X alpha 1 chain)
- ZNF10 (zinc finger protein 10)
- NOS3 (nitric oxide synthase 3)
- CLDN7 (claudin 7)
- KERA (keratocan)
- ARID5B (AT-rich interaction domain 5B)
- XBP1 (X-box binding protein 1)
- DKK3 (dickkopf Wnt signaling pathway inhibitor 3)
- CACNB2 (calcium voltage-gated channel auxiliary subunit beta 2)
- NOTCH1 (notch receptor 1)
- EPS8 (EGFR pathway substrate 8, signaling adaptor)
- ASMT (acetylserotonin O-methyltransferase)
- ARHGAP35 (Rho GTPase activating protein 35)
- HDAC6 (histone deacetylase 6)
- ATP1A1 (ATPase Na+/K+ transporting subunit alpha 1)
- PMPCA (peptidase, mitochondrial processing subunit alpha)
- GFAP (glial fibrillary acidic protein)
- ARHGAP33 (Rho GTPase activating protein 33)
- EN1 (engrailed homeobox 1)
- ZNF83 (zinc finger protein 83)
- BMP3 (bone morphogenetic protein 3)
- CHCHD7 (coiled-coil-helix-coiled-coil-helix domain containing 7)
- CLCNKB (chloride voltage-gated channel Kb)
- ADGRL4 (adhesion G protein-coupled receptor L4)
- ALX3 (ALX homeobox 3)
- JPT2 (Jupiter microtubule associated homolog 2)
- HCG4 (HLA complex group 4)
- BHLHE40 (basic helix-loop-helix family member e40)
- AGRN (agrin)
- KIF18B (kinesin family member 18B)
- CCND1 (cyclin D1)
- ATXN2L (ataxin 2 like)
- APOE (apolipoprotein E)
- KAT8 (lysine acetyltransferase 8)
- ARHGAP28 (Rho GTPase activating protein 28)
- ITM2B (integral membrane protein 2B)
- ZNHIT2 (zinc finger HIT-type containing 2)
- CNMD (chondromodulin)
- PPP2R5C (protein phosphatase 2 regulatory subunit B'gamma)
- KCNF1 (potassium voltage-gated channel modifier subfamily F member 1)
- AQP1 (aquaporin 1 (Colton blood group))

Down-regulated or lower (40):
ACKR2 IARS2 TMEM109 ESRRA EAF2 ZNF586 BEX4 RAB11B ARF6 CTDP1 FGFR2 GATA3 BBIP1 PPWD1 GRM1 CENPC B3GALT1 GDI2 HSPH1 OXCT1 FKBP4 AMH TXNRD1 ATP6V1D AKTIP
EML3 PLEKHH3 DYNLL1 CORO1A ABCG1 ADAM18 MELK AHSA1 CRB1 DAXX BSPRY PHGDH DOCK6 CCND3 BLMH
